Gene list: Belzutifan_NCI-H661
Species: Homo sapiens
Database: Harmonizome dataset Tahoe Therapeutics Tahoe 100M Perturbation Atlas
Description: Belzutifan perturbation in NCI-H661 cell line (Tahoe Therapeutics)
Set type: drug perturbation
Association: gene-drug perturbation associations by differential expression of gene following drug perturbation
Measurement: gene expression by RNA-seq

Increased expression (100):
- GAPDH (glyceraldehyde-3-phosphate dehydrogenase)
- RPS12 (ribosomal protein S12)
- RPS3 (ribosomal protein S3)
- HDAC9 (histone deacetylase 9)
- VIM (vimentin)
- ENO1 (enolase 1)
- RALGAPA1 (Ral GTPase activating protein catalytic subunit alpha 1)
- RPS16 (ribosomal protein S16)
- RPL37A (ribosomal protein L37a)
- FOXP2 (forkhead box P2)
- RPL11 (ribosomal protein L11)
- RPL37 (ribosomal protein L37)
- TMSB10 (thymosin beta 10)
- RPS6 (ribosomal protein S6)
- RACK1 (receptor for activated C kinase 1)
- RPS8 (ribosomal protein S8)
- RPL12 (ribosomal protein L12)
- CTNNA2 (catenin alpha 2)
- RPS27A (ribosomal protein S27a)
- RPL19 (ribosomal protein L19)
- LYST (lysosomal trafficking regulator)
- RPL31 (ribosomal protein L31)
- MBD5 (methyl-CpG binding domain protein 5)
- IGF2 (insulin like growth factor 2)
- JMJD1C (jumonji domain containing 1C)
- RPL23 (ribosomal protein L23)
- RPS23 (ribosomal protein S23)
- RPS17 (ribosomal protein S17)
- MDK (midkine)
- ZFP36L1 (ZFP36 like 1 zinc finger CCCH-type)
- RPS13 (ribosomal protein S13)
- FTL (ferritin light chain)
- PCDH7 (protocadherin 7)
- HCN1 (hyperpolarization activated cyclic nucleotide gated potassium channel 1)
- HMGA2 (high mobility group AT-hook 2)
- PTMA (prothymosin alpha)
- LOC102724023 (glutamine amidotransferase class 1 domain containing 3B)
- NFAT5 (nuclear factor of activated T cells 5)
- RPS29 (ribosomal protein S29)
- RPLP1 (ribosomal protein lateral stalk subunit P1)
- RPLP2 (ribosomal protein lateral stalk subunit P2)
- RPL36A (ribosomal protein L36a)
- MT2A (metallothionein 2A)
- PCLO (piccolo presynaptic cytomatrix protein)
- AKAP12 (A-kinase anchoring protein 12)
- RPS25 (ribosomal protein S25)
- CDH19 (cadherin 19)
- RPS2 (ribosomal protein S2)
- RPL30 (ribosomal protein L30)
- RPL4 (ribosomal protein L4)
- RPL9 (ribosomal protein L9)
- EIF1 (eukaryotic translation initiation factor 1)
- NDRG1 (N-myc downstream regulated 1)
- RPL7 (ribosomal protein L7)
- SEMA3C (semaphorin 3C)
- RPL27 (ribosomal protein L27)
- RPL36 (ribosomal protein L36)
- DMD (dystrophin)
- ID3 (inhibitor of DNA binding 3)
- HSPA5 (heat shock protein family A (Hsp70) member 5)
- INTS6 (integrator complex subunit 6)
- TENM3 (teneurin transmembrane protein 3)
- NEBL (nebulette)
- PSMA7 (proteasome 20S subunit alpha 7)
- RPL28 (ribosomal protein L28)
- GBE1 (1,4-alpha-glucan branching enzyme 1)
- RPL26 (ribosomal protein L26)
- RPL10A (ribosomal protein L10a)
- FSCN1 (fascin actin-bundling protein 1)
- SEMA3E (semaphorin 3E)
- DENND5B (DENN domain containing 5B)
- TPT1 (tumor protein, translationally-controlled 1)
- RPL5 (ribosomal protein L5)
- RPS19 (ribosomal protein S19)
- RPS14 (ribosomal protein S14)
- ASPH (aspartate beta-hydroxylase)
- DRC8 (dynein regulatory complex subunit 8)
- STC1 (stanniocalcin 1)
- HIVEP2 (HIVEP zinc finger 2)
- SIPA1L3 (signal induced proliferation associated 1 like 3)
- MYOF (myoferlin)
- RPL32 (ribosomal protein L32)
- ITGA2 (integrin subunit alpha 2)
- SNX6 (sorting nexin 6)
- SPTSSA (serine palmitoyltransferase small subunit A)
- ID1 (inhibitor of DNA binding 1)
- UQCRB (ubiquinol-cytochrome c reductase binding protein)
- RPL18 (ribosomal protein L18)
- DDIT4 (DNA damage inducible transcript 4)
- BBS9 (Bardet-Biedl syndrome 9)
- PLEKHG1 (pleckstrin homology and RhoGEF domain containing G1)
- PRKD1 (protein kinase D1)
- NCOR2 (nuclear receptor corepressor 2)
- VPS35 (VPS35 retromer complex component)
- MRPS6 (mitochondrial ribosomal protein S6)
- RPS10 (ribosomal protein S10)
- ARHGAP32 (Rho GTPase activating protein 32)
- CSNK1A1 (casein kinase 1 alpha 1)
- ZSWIM6 (zinc finger SWIM-type containing 6)
- LDHA (lactate dehydrogenase A)

Decreased expression (100):
- PEG10 (paternally expressed 10)
- TOP2A (DNA topoisomerase II alpha)
- PPP1R12A (protein phosphatase 1 regulatory subunit 12A)
- MKI67 (marker of proliferation Ki-67)
- ZNF292 (zinc finger protein 292)
- TSC22D2 (TSC22 domain family member 2)
- GPC3 (glypican 3)
- HNRNPA2B1 (heterogeneous nuclear ribonucleoprotein A2/B1)
- ZFAND3 (zinc finger AN1-type containing 3)
- PCDH9 (protocadherin 9)
- ITGAV (integrin subunit alpha V)
- HSPD1 (heat shock protein family D (Hsp60) member 1)
- IMMP2L (inner mitochondrial membrane peptidase subunit 2)
- ADAM9 (ADAM metallopeptidase domain 9)
- G2E3 (G2/M-phase specific E3 ubiquitin protein ligase)
- BMPR2 (bone morphogenetic protein receptor type 2)
- METAP2 (methionyl aminopeptidase 2)
- HNRNPU (heterogeneous nuclear ribonucleoprotein U)
- NUCKS1 (nuclear casein kinase and cyclin dependent kinase substrate 1)
- MAP4 (microtubule associated protein 4)
- YES1 (YES proto-oncogene 1, Src family tyrosine kinase)
- PGAP1 (post-GPI attachment to proteins inositol deacylase 1)
- APP (amyloid beta precursor protein)
- CTNNA3 (catenin alpha 3)
- SPAG9 (sperm associated antigen 9)
- CDH6 (cadherin 6)
- CENPF (centromere protein F)
- ECT2 (epithelial cell transforming 2)
- NRG1 (neuregulin 1)
- TXNRD1 (thioredoxin reductase 1)
- MPG (N-methylpurine DNA glycosylase)
- CDH10 (cadherin 10)
- MKLN1 (muskelin 1)
- POTEF (POTE ankyrin domain family member F)
- PDE4D (phosphodiesterase 4D)
- NFKBIA (NFKB inhibitor alpha)
- RTN4 (reticulon 4)
- CKAP2 (cytoskeleton associated protein 2)
- COL1A2 (collagen type I alpha 2 chain)
- RBM39 (RNA binding motif protein 39)
- HMGB2 (high mobility group box 2)
- RAD21 (RAD21 cohesin complex component)
- OLA1 (Obg like ATPase 1)
- HSP90AB1 (heat shock protein 90 alpha family class B member 1)
- FUBP1 (far upstream element binding protein 1)
- FXR1 (FMR1 autosomal homolog 1)
- STRN3 (striatin 3)
- PRRC2C (proline rich coiled-coil 2C)
- NUP58 (nucleoporin 58)
- NTM (neurotrimin)
- PFN1 (profilin 1)
- THBS1 (thrombospondin 1)
- USP3 (ubiquitin specific peptidase 3)
- ALDH1A1 (aldehyde dehydrogenase 1 family member A1)
- NAMPT (nicotinamide phosphoribosyltransferase)
- WDR43 (WD repeat domain 43)
- SHROOM3 (shroom family member 3)
- TPX2 (TPX2 microtubule nucleation factor)
- CDC73 (cell division cycle 73)
- GNB1 (G protein subunit beta 1)
- BACH2 (BACH transcriptional regulator 2)
- MARCHF6 (membrane associated ring-CH-type finger 6)
- VAPA (VAMP associated protein A)
- EMP1 (epithelial membrane protein 1)
- PABPC1 (poly(A) binding protein cytoplasmic 1)
- KPNA2 (karyopherin subunit alpha 2)
- CAPNS1 (calpain small subunit 1)
- NAP1L1 (nucleosome assembly protein 1 like 1)
- TRIO (trio Rho guanine nucleotide exchange factor)
- ENAH (ENAH actin regulator)
- RLF (RLF zinc finger)
- AKAP9 (A-kinase anchoring protein 9)
- PSMD14 (proteasome 26S subunit, non-ATPase 14)
- CAPZA1 (capping actin protein of muscle Z-line subunit alpha 1)
- ADGRV1 (adhesion G protein-coupled receptor V1)
- ARHGAP21 (Rho GTPase activating protein 21)
- UBE2K (ubiquitin conjugating enzyme E2 K)
- RHEB (Ras homolog, mTORC1 binding)
- TBL1XR1 (TBL1X/Y related 1)
- KDM5B (lysine demethylase 5B)
- ADGRL3 (adhesion G protein-coupled receptor L3)
- BAZ1A (bromodomain adjacent to zinc finger domain 1A)
- MTF2 (metal response element binding transcription factor 2)
- USP14 (ubiquitin specific peptidase 14)
- FAM171B (family with sequence similarity 171 member B)
- CCNA2 (cyclin A2)
- OSBPL9 (oxysterol binding protein like 9)
- TMSB4X (thymosin beta 4 X-linked)
- KPNB1 (karyopherin subunit beta 1)
- QKI (QKI, KH domain containing RNA binding)
- PPP1CB (protein phosphatase 1 catalytic subunit beta)
- MRPS30 (mitochondrial ribosomal protein S30)
- TBC1D12 (TBC1 domain family member 12)
- PLEKHB2 (pleckstrin homology domain containing B2)
- XPO1 (exportin 1)
- CBX3 (chromobox 3)
- SEPTIN7 (septin 7)
- NUP153 (nucleoporin 153)
- TJP1 (tight junction protein 1)
- DIP2B (DIP2 acetate--CoA ligase B (putative))
